Gene list: Tetrabenazine
Species: Homo sapiens
Database: Enrichr library LINCS L1000 Chem Pert Consensus Sigs
Set type: genes differentially expressed after treatment with a drug or compound
Resource: https://maayanlab.cloud/sigcom-lincs/#/Download

Up-regulated or higher (248):
PRUNE2, PTCH1, BMI1, CEACAM6, SORBS1, TRIB2, HACD1, KRCC1, DNAJA3, SLC24A3, AK4, RPS4Y1, RHOBTB3, PLCE1, TCEAL2, PFKFB3, TLK2, HLF, FGF13, GALNT12, PFKP, BAMBI, PYGB, SYT1, PBX1,
PLEKHB1, CCNB1IP1, DPT, DIP2C, KLHL9, HLA-DRA, PCP4, COMT, PRPF18, PARVB, IFRD2, PURA, TTC3, RNF128, ROPN1B, UBE2C, TMX4, LIPT1, ANGPTL2, MLXIP, NR1H2, KIFAP3, TRIM9, SVIL, SFRP1,
VSNL1, FEZ1, STARD13, RGS1, SNAP25, CSGALNACT1, CD74, LMO4, SCUBE2, SNX5, NAP1L2, TNC, ATP9A, RUNX3, KIF20A, CAMK2N1, RBPMS, PLCB1, LAMC2, SPARC, LTF, TGFB1I1, TRIP6, AIM2, MXRA7,
UBE2I, MYLK, ALDH3A1, ANXA3, IRS2, CRYAB, DKK3, PDZRN3, GPNMB, PARD3, ANO1, ARHGAP15, FBXO11, SMARCA2, BTN3A2, NKX2-2, DCLRE1C, TNS3, RNF144A, G3BP1, SLPI, APOL1, CDH1, TNNC1, S100A9,
GNAS, REEP1, HLA-A, TRIM29, CCL5, STATH, CYP24A1, TARBP1, TNFSF4, RABGAP1L, PLN, MALL, PIH1D1, SEPHS1, ARPP19, PER3, DST, PAK1, METRN, MSRB2, THBS1, GALNT7, CLDN1, INAVA, ANKRD49,
RPP38, BTN3A1, SCD, DHTKD1, CDC123, SPARCL1, TMOD1, TUBB6, PIP5K1B, RBM34, NEBL, AMDHD2, EPHX1, PROM1, JCHAIN, GSAP, OPTN, ATP5F1C, AASS, DCBLD2, PSRC1, ST3GAL5, CCND2, C1QTNF3, COL11A1,
COX6A1, PLP1, ADI1, FGFR4, CNN1, STUB1, FKBP11, CORO1C, DDR2, COQ8A, TSPAN13, CADM1, GRWD1, IL13RA2, NPTXR, BCHE, PIK3R1, AUTS2, PLK2, IQGAP2, EXOSC4, HSPA14, MRPS12, ITGB4, FZD5,
FXYD3, KRT19, WWTR1, TMEM100, TF, GPX3, GALNT3, UPF2, PHLDA1, FLNA, CHRDL1, PRR4, TGFB1, TNIK, ETV1, PFKL, DIRAS3, S100P, HAT1, TNFSF10, PDE8B, FABP7, MYH10, NSDHL, ACTG2,
AZGP1, SYNM, CACNB2, SMAD1, MEIS2, PTPRD, SLN, BCL2A1, SCG2, ATP6V0E2, CCL4, SRSF1, ABCC5, PGAM1, MXRA5, CCNB1, CRISP3, KRT13, ACKR3, RASA1, KCTD5, NUDT4, GNPTAB, MPHOSPH8, C2CD2,
ARL6IP5, MCM2, KANK2, MCM6, AMPH, TPM4, DES, NDNF, INPP5F, SORL1, IGFBP5, SLCO1B3, XYLT1, FUCA1, RPL10, LGALS1, GPM6B, NME4, PITX1, RPS5, ERAP2, BAALC, SLC6A14

Down-regulated or lower (244):
TEK, BPIFA1, FZD2, ANXA1, KLF2, GCH1, ADGRE5, DCLK1, IGFBP6, OSBPL3, BABAM1, GATM, PLAGL1, DNAJA1, MT1E, ANGPTL4, MFHAS1, AQP3, MYBL1, KCTD12, DCN, ADGRF5, CPM, ZNF586, GNAI1,
SRGN, GDF15, SGK1, INHBB, DNMT3A, FMO1, CAVIN3, COL3A1, PHLDA2, SCAND1, ARF6, LTB, GSTM3, TFF3, BPHL, CCNG2, AKR7A3, ECI2, MELK, STOML2, FLNC, ASS1, HMOX1, CSGALNACT2, LPAR1,
PDGFRL, TUBB2B, DAD1, ELOVL4, EGLN3, ACAA2, ARG2, TOB1, AMIGO2, NOTCH3, ENTPD4, SIRT3, SERPINB6, QSOX1, RNASE1, ACVR1, AXL, NXT2, FBN2, SLC38A1, SQSTM1, ZNF721, GOLT1B, F2RL1, EXT1,
CPS1, RGCC, TP53I3, ATP5IF1, COPS5, GGH, AKAP8L, PELI1, CLTA, DEGS1, PRKAG2, SPINK1, CRABP2, COXFA4L2, TNFAIP6, FCER1A, COMP, SERPINB9, FABP5, UGT2B28, JUND, ACAT2, MT1G, CD1E, DYNC1LI1,
CXCL14, SLC30A1, PDGFD, MT1HL1, PLEKHM1, MAF, IFRD1, TRAPPC3, VAMP1, ETNK1, SERTAD2, AKR7A2, HLA-DQA1, SLC2A6, RDH11, PSMD4, DLK1, PLAC8, TTC39A, NRIP3, TIMP1, TLR4, GTPBP8, E2F2, ATP8B1,
TIAM1, ARNT2, PSTPIP2, ELOVL5, DUSP1, NQO2, ITIH3, MT1H, RAB21, AHNAK2, DIPK1A, CHMP4A, PAEP, RAPGEF5, AGTR1, TFPI, ADIRF, MCL1, BBOX1, SWAP70, PTX3, MT2A, TMEM45A, ATF3, LGALS4,
ARHGDIB, SCGB1D2, GPER1, RABGGTB, PLIN2, CLEC3B, CILP, CGA, CD36, CIAPIN1, FGL1, SHOX2, YPEL5, STX3, BAZ1A, CPT1A, NR3C1, CLU, HAL, ISG20, TP53BP2, STC2, GGT5, HPN, RGS5,
MOSPD1, KRAS, CA12, TUBB2A, RBBP8, CD1C, OPN3, RGS13, TMEM176B, RECQL, PTPRE, ALDH1A2, FKBP1B, NNMT, AOX1, FKBP5, ATP6V1D, EVA1B, RAB11FIP1, DDAH1, C4BPA, EFEMP1, TBC1D4, HMGB3, NR2F6,
KRT2, CXCL8, ARHGAP29, SLC6A3, RFTN1, FOSB, GREB1, EMX2, NUSAP1, LDOC1, RNF19B, CHST15, VDAC1, PCOLCE, HOXC6, SPP1, CYB5A, SLC47A1, DUSP11, CALCA, DCPH1, TMEM176A, CRABP1, USP7, IMPA2,
FBLN2, TP53, HOXB2, OXA1L, SPON2, EFHD1, ENPEP, ADA2, CHI3L1, ALCAM, GULP1, KRT1, YBX3, TOR4A, TPP1, TOR1A, CHEK2, OLFM1, CRLF1
